naftidrofuryl-5287
Homo sapiens, Harmonizome dataset CMAP Signatures of Differentially Expressed Genes for Small Molecules

Set type: small molecule perturbation
Association: gene-small molecule associations by differential expression of gene following small molecule perturbation
Measurement: gene expression by microarray

Increased expression (98):
LMAN1, DGUOK, PAFAH2, PHC1, NRGN, PTPRG, TINF2, LSM4, AFG2B, PACS1, NEDD4L, EVI5, COL5A2, HPS1, EZR, CEP68, NEK3, DYNC2LI1, LRRC37A3, CASP2, PI4K2A, MCL1, DAP, NREP, GTF2H3,
ENTPD7, BHLHE41, TNFAIP1, RAB35, ESR1, WSB1, ARID4B, HNRNPR, PPP2R3A, KCTD20, ZMYM2, RGS17, TFPI, CDYL, GGA3, FHL1, IFNAR2, TBC1D17, PMAIP1, OAS3, DNASE2, ISG15, SPANXC, IFI6, NFKB2,
IFITM1, PFDN1, ARNT, SEC22B, SLC37A4, EWSR1, TOP3B, ZNF480, RNF6, SOCS6, CD24, PHACTR4, PPP1R3D, INSIG2, VPS26C, MCCC2, INTS7, CDC37L1, SGSM3, HBP1, STAT1, STK25, BMP5, IP6K1, BCL9,
MFN2, NXT2, TRAK1, BABAM2, PATZ1, PDK2, CHKB, ERN2, RAB5C, MKLN1, CFLAR, ZNF37BP, SLC25A21, PCNX1, ATAD5, EIF5A2, CCNG2, CNR2, EIF2AK1, KYAT1, MXD3, GCNT2, ZW10

Decreased expression (95):
ADGRG2, ANXA2P3, ASB6, ASH1L, BCAS1, BCORL1, CCDC186, CHMP7, CLSPN, DAPP1, DDX54, DNAJB2, DNM1, DSPP, DZANK1, ECHDC3, EMSY, EYA2, FAM114A2, FAM53B, FANCE, FBRS, FBXO31, FBXO46, FBXW7,
FLRT3, FUZ, GATB, GCA, GDAP1, H1-3, H2AC16, H2BC17, H3C2, IDI2-AS1, IFT81, ITGA2, KAT2A, KLF11, KLHL21, KPTN, KRABD4, KRI1, LOC100272216, MED9, MUL1, NECAB3, NIPAL2, NSD1, ONECUT2,
OPHN1, OTUD3, P2RY6, PAFAH1B2, PARPBP, PNPLA6, POLH, POTEKP, PPP1R3C, PRELID3A, PROCR, PRRG2, PTK6, RAB33B, RECQL4, RPAP2, SCD5, SCHIP1, SDAD1, SLC35C1, SLC38A12, SLC3A2, SLC9A1, SLC9A2, SNAPC2,
SND1-IT1, SNUPN, SNX15, SREK1IP1, STBD1, TAF15, TCTN2, TFAP4, THRAP3, TLN1, UQCR11, USP6NL, VGF, VWA1, XAB2, YRDC, ZBTB22, ZNF324, ZNF639, ZNF669
